# JNJ-17203212

Organism: Homo sapiens
Source: Enrichr library LINCS L1000 Chem Pert Consensus Sigs
Set type: genes differentially expressed after treatment with a drug or compound
Resource: https://maayanlab.cloud/sigcom-lincs/#/Download

Up-regulated or higher (248):
TMEM47, ID4, BAG2, EREG, FKBP14, PCYOX1, ROR1, ALDH1A2, SRPX, TIMP4, LAMB1, CRLF1, CDC20, CAV1, LEF1, MT1HL1, MT1H, EIF1AY, ZMAT3, GABBR1, RBP4, CALCA, SLC25A37, MT1G, SLC6A8,
VAMP8, CHRDL1, KCNAB1, RBPMS, ATP2B4, TIMM13, ABCA1, ARG2, AQP9, TNFAIP8, ACSM3, ORM1, PLBD1, SLC19A2, SSBP2, FLNB, SORBS1, BMP4, TOR1AIP1, MRPS2, VCAN, AOC3, COL4A5, PGAM1, SIAH2,
NR1H2, CPM, CTSB, PWP1, BSG, ALAS2, S100A7, ZFP36L1, HTR2B, PERP, OSBPL8, LITAF, LTF, FAXDC2, IGFBP3, SORD, FHL1, MT1X, FLNA, MAGEA3, STAT3, STK26, COBL, KAZN, USP7,
DMTN, STOM, PDZK1, ALDH9A1, PHLDA1, S100A12, ADAMTS5, GNAL, TGFBR3, CXCL12, PAK1IP1, TYMS, OLFM4, DHRS11, GPM6B, RBM34, PMP22, CKB, MT1F, SERPING1, NDRG1, ADPRM, STXBP2, ADGRG6, UBE2E1,
ALDH1A3, MATN2, ACTN1, PRDX2, VAMP7, RIOK3, LUM, GLIPR1, SINHCAF, FECH, YME1L1, MAGEA6, TACC1, CLU, HBD, SNRPB, MITF, NES, LEPROT, MT1E, LSM7, SALL1, GMPR, EFEMP1, G0S2,
TFPI, MAF, MME, PPBP, LIN28A, TXNIP, PLSCR4, PCNA, C2CD2, NAMPT, TGFBR2, PLN, MICALL1, ABCB1, KANK1, PLIN3, STAP2, AHSP, CAPG, PITX1, HOXA11, ELOVL1, CDA, CAV2, CTSH,
LIPT1, XPO7, RNF11, KDM5D, TMEM158, NUDT4, PIGB, RNF14, CCN3, SLC14A1, GPR137B, KANK2, PLPP3, LMO4, TIMM9, SELENBP1, MAMLD1, SFRP1, IMPA2, IQGAP2, MPPED2, SERPINE2, S100P, FGF13, NMT2,
DSP, PDE8B, ITSN1, PRKCA, GBP1, GNPTAB, ADH1B, GSTT1, RHBDF1, FAM13A, OVGP1, UBE2S, HMGN4, FCN1, NOTCH2, AKAP7, DLD, GLDC, PDZK1IP1, BCAP29, TCF21, NELL2, ABCC4, QRSL1, PSAT1,
PAGE4, BHLHE40, EIF5A, CTBS, NPY1R, LEPR, CD177, HOXA10, OSR2, CNOT8, WWTR1, DPM3, IFITM2, PHLDA2, BLVRB, AK4, CLC, BST2, PLP1, LTBP1, PDE4D, IL7R, CAMK2N1, PTGER3, MT2A,
HILPDA, SCUBE2, PLK2, AOC1, PLOD2, HIGD1A, ZNF91, CD14, WASHC4, SNX1, NDN, ARHGAP6, BCHE, SLC4A1, NR2F1, HMG20B, NR3C1, SLC3A1, IGFBP6, THOC7, KIF20A, TGIF1, HS3ST3A1

Down-regulated or lower (244):
ABCC1, ABHD11, ACAT2, ACTA2, ADGRF5, AKR1B10, AKR1C1, AKR1C2, AKR1C3, ALOX5, AMIGO2, ANOS1, APOD, AQP4, ARNT2, ASRGL1, ATAD2, ATP2B2, ATP5MC2, ATP5PD, ATP9A, B4GALT5, BASP1, BCAM, BCAT1,
BCL11A, BEX1, BHLHE41, BICD1, BPIFA1, BTBD3, C2CD5, C4BPA, CADM1, CALML3, CAMK2B, CAPN3, CBFA2T3, CCNE2, CD1A, CD1B, CD1E, CD40, CD55, CD93, CDC25B, CDH11, CDK5RAP3, CEACAM5, CEACAM6,
CFH, CFTR, CHGA, CHGB, CHI3L1, CHST1, CIAO3, CLEC2B, COL10A1, COLEC11, COPS7A, CP, CS, CXCL10, CXCL14, CYB5R1, CYB5R2, CYP4B1, DCLK1, DDAH1, DEPP1, DLK1, DLX2, DMBT1, DOK5,
EGFL6, ELAVL4, EMP1, EPCAM, FAP, FOXA1, FOXG1, FUT8, GALC, GALNT6, GAREM1, GIMAP6, GNAS, GOLGA8A, GOT1, GPX2, GUSB, HAUS4, HBB, HEY1, HLA-DMB, HLA-DQB2, HOMER1, HOXD1, HSPA8,
IFI27, IFI44, IFI44L, IFI6, IFIT1, IGFBP2, IGFBP4, IKBKE, IKZF1, IL27RA, INA, INSM1, IPO13, KCNJ2, KCNS3, KCTD12, KLF4, KRT14, KRT5, KRT7, LAMC2, LAMP3, LAMP5, LGALS4, LIMCH1,
LYZ, MAB21L1, MAB21L2, MAGED1, MAP7, MECOM, MET, METTL17, MMP10, MMP13, MMP7, MREG, MTUS1, MX1, MYBPC1, MYO1B, NCALD, NEFM, NEU1, NFATC3, NPTX2, NRN1, NSF, NTRK2, NUAK1,
OAS2, OXA1L, PAN2, PAPSS2, PCDH17, PCLO, PCYOX1L, PEG10, PIP, PLA2G4C, PLLP, PLPPR4, PON3, POPDC3, PROM1, PRPF4, PRSS3, PRTN3, PSMB5, PTGS2, PTHLH, PUF60, PVALB, QDPR, RAB15,
RAPGEF5, RET, RGCC, RGS16, RGS3, RNASE1, RPN2, S100A2, SCGB1A1, SCGB2A1, SCGB2A2, SDC4, SDHA, SERPINB5, SFTPA2, SFTPC, SFTPD, SHOX2, SIK1, SIX1, SLC12A2, SLC17A6, SLC20A1, SLC31A2, SLC34A2,
SLCO3A1, SLPI, SNAP25, SOX9, SPATA20, SPINK1, SPRY2, SQLE, SQOR, SQSTM1, SRPRA, ST18, ST6GALNAC5, STATH, STMN2, SUSD4, SWAP70, SYT1, TCF4, TCIM, TDO2, TFPI2, TGFBI, THBS2, TIMM17B,
TIMM22, TMEM204, TMPRSS4, TNFAIP3, TOB1, TP63, TPD52, TRIM36, TSPAN7, TSPAN8, TXN, UCHL1, UCP2, USP13, VASH1, VPS51, WFDC2, ZDHHC11, ZIC1
